Genes Down-Regulated In Expression In Quadriceps Muscle Of Clcn1 Null Myotonic Dystrophy Mice (MOE430A Array) GSE14691
Homo sapiens, Enrichr library HDSigDB Human 2021

Study: GSE14691
Set type: gene signatures collected for Huntington's disease research
Resource: https://www.hdinhd.org/

Genes (377):
AAMDC, ABCC9, ACTC1, ACTR10, ACVR2A, ACYP1, ADI1, AHNAK, AIMP2, AK4, AK4P3, AKIRIN1, AKR1B1, ALG14, ALG2, AMD1, ANAPC5, ANK1, APEX1, ARFGAP2, ARFGEF1, ARMC5, ARRB1, AS3MT, ASB14,
ASB4, ATG12, ATP1B2, ATP2A2, B3GALNT2, BLZF1, BPNT2, C2CD2, CACFD1, CACNA1S, CACNG1, CACYBP, CALM1, CALM2, CALM3, CAMK2G, CAP2, CAPN3, CAPZA2, CBFB, CCDC43, CCDC50, CCDC88C, CCNE2, CCNG1,
CCT6A, CCZ1, CCZ1B, CDC42, CDC50A, CELF2, CEMIP2, CIB2, CKS1B, CLCN1, CLNS1A, CMBL, CNIH1, CNTNAP2, COL15A1, COPE, COPS7A, CPE, CRKL, CSNK2A1, CSNK2A3, CST3, CUEDC1, CUL3, CXCL14,
DCPH1, DCUN1D1, DDIT4L, DEDD, DEPTOR, DESI2, DGLUCY, DKK3, DNAJA1, DNAJB1, DNASE1L1, DOP1B, DRAP1, DUSP13B, DUSP3, DYM, DYNLL2, EEF1AKMT1, EEF1E1, EEPD1, EGLN1, EGLN2, EHBP1L1, EIF2D, EIF2S2,
ELOB, ELOC, EPS15, EXOC4, EXOC6, EXOC7, EXOSC7, FAM3C, FARSB, FASTKD2, FERMT2, FEZ2, FHOD3, FN3K, FRZB, FUCA2, FUNDC1, GAA, GBP4, GBP7, GDAP1, GDE1, GEMIN7, GHR, GID4,
GLO1, GOLPH3, GPCPD1, GPR155, GPT2, GSTM1, GSTM2, GSTM5, GTF3C6, H2AZ1, H4C1, H4C11, H4C12, H4C13, H4C14, H4C15, H4C16, H4C2, H4C3, H4C4, H4C5, H4C6, H4C8, H4C9, HACD1,
HERPUD1, HIGD1A, HIKESHI, HRAS, HSPA4, HSPH1, HTRA1, HUS1, HUWE1, IBTK, IFNGR2, IFTAP, IGFBP5, IL12A, IRF2, IRGM, ITM2C, ITPR1, JPT1, KAZALD1, KCNAB1, KCNC4, KCNQ5, KCTD9, KMT5A,
KPNA1, KPNA3, KSR1, LAMTOR1, LAPTM4B, LARP1, LARP1B, LBX1, LCLAT1, LGALSL, LIMD2, LRRFIP1, MACIR, MACROD2, MAP2K6, MAPK14, MAT2A, MED7, METTL5, MGME1, MLEC, MLLT11, MLLT3, MMAB, MORF4L2,
MOSPD1, MPP3, MRPL52, MTA1, MTAP, MTREX, MVB12B, MYBPH, MYH6, MYH7, MYOZ1, NAA15, NAP1L1, NDUFAF5, NFYB, NHP2, NKAIN1, NOMO1, NOMO2, NOMO3, NREP, NT5DC3, NUDT2, NUDT4, NUTF2,
OLA1, ORC3, OTUB2, OTUD6B, OXR1, P4HA1, PABIR1, PABPC4, PAK1, PARM1, PARP6, PDCD2L, PDCD6IP, PDE4B, PDLIM7, PDRG1, PGM1, PHKA1, PHKB, PHOSPHO2, PI16, PITPNA, PKP2, PLA2G6, PLA2G7,
PLAAT1, PLEKHB1, PMEPA1, PNO1, POLE4, POMK, PPP1CC, PPP1R14C, PRDM4, PRKCE, PRMT3, PRPS1, PRR13, PRXL2B, PSMC5, PSME3, PTER, PTP4A2, QSER1, RAB28, RABEP1, RABGEF1, RALA, RASD2, RBFOX1,
REEP1, REEP5, RFC4, RHOBTB2, RHOU, RNF11, RNF126, RNF128, RPIA, RPP30, RPRD1A, RRM2B, RSRP1, RTP4, RXRG, SAMD8, SATB1, SEC61A2, SEC61B, SERBP1, SFXN3, SFXN4, SH3GLB1, SIL1, SIRAL1,
SIX2, SLC20A1, SLC25A37, SLC37A4, SLC38A4, SMARCA1, SMARCD3, SMOC2, SMOX, SMS, SMYD1, SNRPN, SNURF, SNX5, SPAST, SPPL2A, SRPRA, SSX2IP, ST3GAL2, STAT5B, STAU2, STYX, SUB1, SYTL2, TAB2,
TAF12, TAFA5, TCEAL9, TDRP, TECR, TFB2M, TIRAP, TLCD4, TMCC2, TMEM100, TMEM109, TMEM141, TMEM167A, TMEM185A, TMEM209, TMX2, TNFAIP2, TNNC1, TNNT1, TOP1, TPD52, TPM3, TRAPPC2, TRIP12, TRMT112,
TSPAN8, TSR2, TTC1, TUBB2A, TUBB4B, TUBGCP4, UBE2D1, UBE2G1, UBE2N, UBE2NL, UBL3, UFC1, ULK2, USP14, USP19, USP4, UTP6, VAMP7, VAPB, VPS37A, VPS41, WNT4, WWP1, XPO7, XPR1,
XRCC5, ZNHIT3
